Gene list: BRD-K69252983
Species: Homo sapiens
Database: Harmonizome dataset LINCS L1000 CMAP Chemical Perturbation Consensus Signatures
Set type: small molecule perturbation
Association: gene-small molecule associations by differential expression of gene following small molecule perturbation
Measurement: gene expression by L1000 assay

Increased expression (212):
NBPF10, LAMA5, PRR11, AMIGO2, GABBR1, API5, MICAL3, COL7A1, FAT1, BRD4, DNMT1, RAD54L2, RNPEP, DGKA, SIM2, TSGA10, SIRPA, MAP3K9, CA9, SETDB1, PGAP4, KRI1, PATJ, ANGPTL4, PLEKHS1,
MGST2, APOBEC3C, KRT8, CEP170B, ADNP, CEP68, MCM3, LY6E, EGLN3, ITGA3, GDF3, MYO10, LIMK2, FBXW12, PRKACA, PLXNB3, MTCL2, NOTCH2NLA, ABCC1, MYRF, POLM, PYGB, NPEPPS, EREG, TJP1,
PMEPA1, ATP8B1, KCNN2, FA2H, AGBL2, PKP3, NFIC, INF2, SIN3B, OXTR, APOD, DNMT3L, RNF31, EPB41L1, SMG9, TSPYL5, GGA3, ADAM29, REC8, NOTCH4, LDOC1, ZNF3, EXT1, PRND, SLITRK2,
HNRNPH1, RRAS2, SFMBT1, POM121L9P, DCAF4, TRPV6, CPOX, ADM, DMD, CBLC, TYK2, CLK2, C22orf46P, KIF13A, ZNF160, NLRP2, WNT5B, SLC23A2, PPP1R9A, HMGA1, PKD1P1, GPR132, STX4, PIDD1, ZNF629,
SERINC5, KANK1, KIAA0753, ZNF337, ENGASE, MORC2, POMZP3, SETD1B, MFSD6, SLC7A1, ALDH5A1, HAUS2, FHOD3, TAAR5, MTMR3, POLR1B, SH2D3A, DENND4C, LHX2, GPR161, PLEKHA6, RAB25, INSL4, PSG6, TCF20,
FHIP2B, BTNL2, PPIEL, FOLH1B, NSUN5P1, PDE9A, DTX2, SRRM2, BAZ1A, DKK3, WDR73, IKBKB, BRWD1, B3GAT1, TNK2, MCM7, METTL25B, CXADR, PILRB, EPHB4, STX16, GOLGA8A, TUBB6, CCNO, RASAL1,
MEAK7, TMEM50A, HERC2, GRK4, LAMA4, ERMP1, CLXN, RBM41, ZBTB44, EFNA4, KHNYN, NANOG, CC2D1A, SEMA3C, DAPP1, SLCO3A1, PRPF8, LOXL1, SMARCC1, GRAMD1B, ASIC1, NEIL1, PES1, ZNF74, KATNIP,
RPP38, INAVA, HIPK2, KMT2A, MAB21L4, CYP4F3, CDT1, PARD3, BTBD18, FDXR, TKFC, IRF5, ZBBX, ELOVL5, PFKP, RHPN1-AS1, DNAAF1, SMCHD1, FOXJ2, SMARCA2, KIR2DL4, TMEM147-AS1, UBAP2, LRFN3, TLN1,
RGS17, PFKFB3, MID2, FAM131B, BRD7, EPS8L2, TMEM63A, HIP1R, PIEZO1, INHBB, NUP210, ETV5

Decreased expression (178):
SEM1, IL6ST, ISCU, COX7A2L, C1orf54, NAT1, DNAJC9, POP5, ABAT, ATRAID, RPP30, H2BC3, INTS12, SOWAHC, PITX2, SPC25, LSM1, MFAP4, BAG4, SUCLG1, AGT, PTTG3P, GPN3, PCDHB11, ICAM4,
CUL2, HOXA5, MCUR1, HAS1, RPL35A, RETN, BDH2, H2BC14, NTAN1, DCLRE1B, PPIH, DIABLO, DDR2, HAT1, QTMAN, LAGE3, C1orf50, UBE2N, CTSK, UFSP2, CHEK2, SGCB, NRAS, IL1RAPL1, PPID,
STX8, PRKACB, BCCIP, COX6A1, GMFG, H1-5, TAC3, RPA3, RNASEH2B, NMRK1, HOXA4, DERL2, GTF2E2, GLT8D2, GTF2B, MTERF1, CLU, SELE, F2RL2, PARL, TFPI, CLCN5, CCDC59, PRKAA1, SLITRK5,
SERTAD3, PLPBP, CYB5A, ADK, COX7A2, ANAPC13, TULP1, LRRC17, PTTG1, HAND1, PSTPIP1, USPL1, NDN, TMEM106C, CCDC15, APOO, NDUFA10, MRPS22, UTP20, WDCP, NDUFS4, MRPL22, FARS2, CLIC2, H1-4,
CXCL14, PAX3, COX17, TAC1, CLEC3B, NCAPG, PLEKHF2, DTYMK, KIF20A, VBP1, CDO1, SNRPD2, ARPC5L, SLIT2, HCRT, ICAM1, ABITRAM, CLCN1, TTK, ASNSD1, BNIP1, TNNT2, ARL3, RPL26, TRIAP1,
MIS12, ARL1, CCDC88C, GPN1, OTULINL, FMO5, ABCG5, NSG2, PRPS1, COQ10B, TSLIG2, FAM110B, PENK, SPATS2, BHMT2, GLRX2, EXTL2, PXMP2, TBCC, ATP6V0A2, LAMTOR3, TMT1A, TMEM243, TMEM38B, C1S,
TTC27, MYF6, RAP2A, PCDH12, ENPP4, CDKN2B, MBIP, SERPINF1, GOT1, ACSS3, SPATS2L, HJURP, VPS8, DCTN4, ZNF197, PRDM16, RIN2, OLFML3, OSER1, CHMP3, NME7, CORO1B, MRPL44, VAMP8, TUBA1C,
FBLN5, MRPS30, AIF1
